Organism: Homo sapiens
Source: Enrichr library LINCS L1000 Chem Pert
Set type: genes differentially expressed after treatment with a drug or compound
Resource: https://clue.io/

Up-regulated or higher (44):
- BCAR3 (BCAR3 adaptor protein, NSP family member)
- MOG (myelin oligodendrocyte glycoprotein)
- OR10J1 (olfactory receptor family 10 subfamily J member 1)
- SLC26A1 (solute carrier family 26 member 1)
- PATJ (PATJ crumbs cell polarity complex component)
- INTS9 (integrator complex subunit 9)
- CCDC91 (coiled-coil domain containing 91)
- TMT1A (thiol methyltransferase 1A)
- HTR5A (5-hydroxytryptamine receptor 5A)
- JMJD7 (jumonji domain containing 7)
- BRD3OS (BRD3 opposite strand)
- ARID4B (AT-rich interaction domain 4B)
- CYP2E1 (cytochrome P450 family 2 subfamily E member 1)
- KPNB1 (karyopherin subunit beta 1)
- DDX27 (DEAD-box helicase 27)
- PDK3 (pyruvate dehydrogenase kinase 3)
- ADGRG1 (adhesion G protein-coupled receptor G1)
- PNP (purine nucleoside phosphorylase)
- GZMH (granzyme H)
- IMPDH1 (inosine monophosphate dehydrogenase 1)
- KDM4A (lysine demethylase 4A)
- CHAC1 (ChaC glutathione specific gamma-glutamylcyclotransferase 1)
- IGF1R (insulin like growth factor 1 receptor)
- LAMB4 (laminin subunit beta 4)
- MARS1 (methionyl-tRNA synthetase 1)
- IGLV6-57 (immunoglobulin lambda variable 6-57)
- ASPN (asporin)
- OXA1L (OXA1L mitochondrial inner membrane insertase)
- RAD50 (RAD50 double strand break repair protein)
- ITGB5 (integrin subunit beta 5)
- PGAM1 (phosphoglycerate mutase 1)
- PTMA (prothymosin alpha)
- POU3F2 (POU class 3 homeobox 2)
- WWC2 (WW and C2 domain containing 2)
- CCND2 (cyclin D2)
- TAF1A (TATA-box binding protein associated factor, RNA polymerase I subunit A)
- ZNF83 (zinc finger protein 83)
- KNG1 (kininogen 1)
- NVL (nuclear VCP like)
- HHLA1 (HHLA1 neighbor of OC90)
- P2RY13 (purinergic receptor P2Y13)
- ZNF821 (zinc finger protein 821)
- NCR1 (natural cytotoxicity triggering receptor 1)
- ABCE1 (ATP binding cassette subfamily E member 1)

Down-regulated or lower (16):
- ADCK2 (aarF domain containing kinase 2)
- CELSR3 (cadherin EGF LAG seven-pass G-type receptor 3)
- CEP83 (centrosomal protein 83)
- CLDN14 (claudin 14)
- DHRS2 (dehydrogenase/reductase 2)
- DHX38 (DEAH-box helicase 38)
- EHMT1 (euchromatic histone lysine methyltransferase 1)
- EYA2 (EYA transcriptional coactivator and phosphatase 2)
- FTSJ1 (FtsJ RNA 2'-O-methyltransferase 1)
- FXYD5 (FXYD domain containing ion transport regulator 5)
- GAR1 (GAR1 ribonucleoprotein)
- HCN2 (hyperpolarization activated cyclic nucleotide gated potassium and sodium channel 2)
- IGFBP1 (insulin like growth factor binding protein 1)
- IGFBP2 (insulin like growth factor binding protein 2)
- TBC1D31 (TBC1 domain family member 31)
- WDR26 (WD repeat domain 26)

Gene set: CPC005 A549 6H-bh3i-1-10.0
